# SLC1A2

Organism: Homo sapiens
Source: Harmonizome dataset LINCS L1000 CMAP CRISPR Knockout Consensus Signatures
Set type: gene perturbation
Association: gene-gene associations by differential expression of gene A following perturbation of gene B
Measurement: gene expression by L1000 assay

solute carrier family 1 (glial high affinity glutamate transporter), member 2. This gene encodes a member of a family of solute transporter proteins. The membrane-bound protein is the principal transporter that clears the excitatory neurotransmitter glutamate from the extracellular space at synapses in the central nervous system. Glutamate clearance is necessary for proper synaptic activation and to prevent neuronal damage from excessive activation of glutamate receptors. Mutations in and decreased expression of this protein are associated with amyotrophic lateral sclerosis. Alternatively spliced transcript variants of this gene have been identified. [provided by RefSeq, Sep 2010] (NCBI Entrez Gene Database, 6506)

Increased expression (250):
FABP4, TENT5A, GNAS, PEG10, ISG15, L1CAM, MX1, LGALS3BP, CHGB, HSPA1A, RTN2, CRYAB, IFIT1, TNNC1, MYBPC1, CDKN1A, ACTA2, ASS1, ATF3, AKR1C2, LUM, IFI27, AQP3, CALML5, RFTN1,
KRT14, DNAJA3, NFATC3, FN1, SLC6A14, OAS1, IFI44L, LCP1, FABP7, SEMA3C, IFI6, MATN2, DLK1, CPE, RSAD2, TIMP3, NIBAN1, ATP9A, OLFML2A, STMN2, ASNS, PFKP, DSP, TTN, THBS2,
IKBKE, JAG1, ANK2, ACTA1, MBOAT7, ACTG2, S100P, HSPB8, SNX7, SNAP25, TUBB2B, SLC16A6, WASHC4, GPC3, PAN2, HOXD1, TNNC2, HACD1, DYNLL1, EPB41L4B, COG7, MX2, KRT17, SPRED2, TSPAN7,
NMNAT2, SLC38A2, COL15A1, PARP12, MARCKS, ABLIM1, SYNM, TRIM29, OBSL1, FNBP1, KCNJ16, SCD5, DEPP1, DCLK1, C3, FHL1, TNFAIP3, RET, IRS2, OXTR, CORO1A, SAMD9, HEY1, RASA4, HERC6,
CD36, CA4, IER5, NAV2, DCLRE1C, SLC26A3, WSB2, NUAK1, A2M, POSTN, NEFH, CLTB, LBH, SORT1, EPCAM, ATP2A2, KLK11, NRCAM, LRRN3, COL6A3, IFI44, DNAJB2, TRIM36, RPN2, CEBPB,
IFIH1, STAP2, IFIT3, DNAJB6, STAM, MOCOS, KLHL41, ADO, LAMA2, SLN, PARD3, AMDHD2, COL14A1, TM4SF1, ZC3H12A, INAVA, OAS2, PKD1P1, ZFAND5, KRT16, ZMIZ1, SOWAHC, DCN, CKM, KLK10,
EGR2, HSPA8, MAB21L1, TFPI2, CAPRIN2, CTSK, CSE1L, CEMIP, AKR1C1, TJP2, BHLHE41, PADI2, SSPN, PCSK1, GPM6B, SEMA5A, RNF44, CCL20, DNM1L, TACC2, THBS1, PDGFRL, SLC18A1, IRF1, CAPN3,
HSP90AB1, TIPARP, CHRNA3, MB, ROBO1, CHMP7, TCTA, SLPI, IGSF1, AVPI1, FHOD3, WDR45, SPOCK2, STAT1, SLC17A6, S100A10, TUBB2A, ARMCX1, GRN, FGFR1, SST, WARS1, IFIT2, SVIL, OPTN,
KRT81, WFDC1, JAK1, MAP4K4, IL32, GLS, ID3, GTPBP2, ESYT1, MYO1B, MYL2, OAS3, MS4A12, RNASET2, ANO10, NARS1, ELF5, IFRD1, LYPD1, ABCA12, CLDN8, ID1, ITGA6, NELL2, CTSA,
DHDDS, KLF4, LIMCH1, NR4A1, DYRK2, KYNU, TYRP1, BAG3, PLEKHA5, TUBA4A, MIR22HG, GDF15, ELAVL4, EPB41L3, MYH11, DENND1B, NCOA3, AACS, SLC38A1, APLP2, HK2, SUPV3L1, DDIT3, INA, SGCE

Decreased expression (248):
IGFBP2 BMP4 ESR1 ALDH1A1 GLUL DCXR SLC39A8 HS2ST1 SERPINB9 CRYM SELENOP NRGN PTGS2 HSD11B1 SAMSN1 CLU NAT1 TFF3 RBM3 IFITM2 SLC3A1 RNASE1 GSTA1 EMP3 FCGR2B
POLE2 POLR2L FCGR2A SLC1A1 LOXL1 FCER1G ALDH2 RNASE2 GNA11 METRN LRIG1 BCHE CLEC11A DCPH1 REG1A GRB14 CST3 RESF1 CD81 CA12 SERPINA1 CD9 UAP1 MYB GPX1
LACTB2 MERTK FPR1 MMP9 RARRES1 AMH TMSB15A TOMM22 NUDT11 CENPX TNC CPM AQP9 ALDH3A2 RPA3 GATM C4BPA MYO5C TPBG APOC1 TMEM126B LSM7 REG3A AKAP7 MOK
TMEM14A CDKN2A CYP4F3 CSRP3 SLIRP VAV3 ECI2 CCL4 ALDH3A1 RPS4Y1 GZMB SIRT3 GBA1LP PTPRD HOXC6 H1-0 EPHX1 HSPB1 NTS VKORC1 LYN PRODH CCL18 MS4A4A SUB1
C6 SLC27A5 GCA MT1E ZBTB38 SAP30 NUCKS1 F13A1 ACOX2 PSD3 RAB13 SHMT1 SLC17A3 BNIP3 SLC47A1 TDO2 F2R CHSY1 SDHAF3 ASRGL1 CALML4 EIF1AY NPM3 NUDT9 SLC7A8
PPT1 IGSF6 NINJ1 RAB20 STAT3 AKR7A2 ADORA2B PIN1 TYMS EAF2 CRYL1 COPS7A TMPRSS4 PPIE RSL24D1 KLRF1 RPL36AL BLNK DPY19L1 GNAO1 GPR88 ADIRF EREG BGN CYP2E1
ARHGDIB SEC62 ANPEP SACS ELANE MMP12 UGT2B15 PLEKHF2 CCP110 TST PDLIM4 ERG28 HMGN5 SALL1 GSTO1 CD48 SLC44A4 HILPDA LMNB1 CCR1 GBA3 ST6GAL1 NPC2 BLVRB CHI3L1
MGAT2 SNRPF SPON1 TLR2 DNALI1 PLOD2 ARL3 SRGN PGC GALNT10 FRG1 FCER1A PLAU PITX1 CRK ABHD14A ZBTB18 AKR7A3 CTSZ TPST2 TXNIP HPR SELENBP1 SEC61G NETO2
CTR9 TPRKB BAD MMP1 AMACR PXMP2 CXCL9 RRAS2 SFTPD PLEK ARHGEF10 NFATC4 PLPPR1 PPA2 CHUK NUDT6 FKBP14 CPVL HMGB1 CYP2C9 SIVA1 CNN3 ZCCHC10 KHK MICU2
SFTPC FBXO3 HMGB3 LSM2 AMD1 HOXB2 TSPAN6 RAB40B IPO13 LTF MRPL12 BCL7C NSL1 GSTA4 CTBP2 EEF1D PSTPIP2 TFEC IFNG MT1H SDC3 STIMATE ACSM3

Link: https://ncbi.nlm.nih.gov/gene/6506
